CPC006 MCF7 6H-geldanamycin-10.0
Homo sapiens, Enrichr library LINCS L1000 Chem Pert

Set type: genes differentially expressed after treatment with a drug or compound
Resource: https://clue.io/

Up-regulated or higher (117):
ACLY, ACP1, ACP2, ACTN2, ADAM10, ADH5, AK2, APMAP, APOC4, APOL5, ASGR2, ASPHD1, ASRGL1, ATP11B, ATXN7L1, AURKA, BBLN, BCKDK, BSPRY, BUB1, C1orf56, C5, CAT, CCDC144A, CCL19,
CCL25, CD40, CDC14B, CDHR1, CDKL1, CFHR4, CHN2, CHST5, CLCNKB, CLN5, CNTN1, COLGALT2, COQ8A, COQ8B, CORIN, CPS1, CREBL2, CRLF2, CROCC, CRTAP, CXCL5, CYP2D6, CYP2J2, CZIB, DICER1,
DSC2, DSG2, DTX3, ECD, EFNB1, EIF3M, ENPP1, ENSA, ENTPD1, EPAS1, EPN2, ERLIN1, ERMP1, FDFT1, FOXF1, FRS3, FSCN1, GADD45A, GAPDH, GDI2, GID8, GORASP2, GRID2, GYG1, HBB,
HBEGF, HCG4B, HCRTR2, HDAC1, HEPH, HERC6, HLA-DRA, HNRNPH2, HSP90B1, HSPH1, IDH2, IFNA2, IGHM, LOXL1, MAPKAPK5-AS1, MELK, MPC2, NR0B1, NR0B2, NREP, OSER1, PLS1, POLE2, PRKAG2, PTK2B,
REX1BD, RITA1, RPA2, SSBP2, STIMATE, TIGAR, TIMELESS, TMEM230, TMEM39B, TPM1, TRIM2, TRMO, ZDHHC6, ZNF586, ZNF783, ZNHIT2, ZNHIT6

Down-regulated or lower (31):
ACAA2, ARID5B, BZW1, CACNA1A, CEP164, CEP85, CMPK1, COX7A2, CPNE3, CXCR5, DKK3, DPT, DPY19L2P2, HAVCR1, HTR5A, IARS2, IDH1, IDH2, IL1R1, IL27RA, IQCK, KIAA0509, LDAH, MTCL1, NPAS2,
NR4A3, PPP6R1, PRR14, RALA, SMNDC1, STX4
